Organism: Homo sapiens
Source: Enrichr library LINCS L1000 Chem Pert Consensus Sigs
Set type: genes differentially expressed after treatment with a drug or compound
Resource: https://maayanlab.cloud/sigcom-lincs/#/Download

Up-regulated or higher (245):
USP9Y, TSPAN8, EMP3, CCL20, PLCL1, CAPN3, FOSB, HNMT, A2M, CCR2, ACP5, GPX3, POU2AF1, SMAD2, DSC2, LAMP3, SPART, IARS2, LGALS3BP, CELF2, ACAA2, SOBP, BTG1, FABP7, VPS4B,
EGR1, MMP1, IL6, DEFB1, S100A7, SAP18, MAGEA6, KIAA0930, PHLDA1, CHGB, BIRC3, SPRR1B, DEGS1, DDX3Y, AMPD3, CELSR2, CHN2, MMP12, ENPP2, IFT88, MRPL19, MAGI2, TRIB2, WT1, CXCL8,
C7, LCK, RPS4Y1, CWH43, UBE2D1, SERPINA3, ARMCX1, CADM1, LGALS2, SNX7, ETFB, RHCG, BEX1, FABP5, ZMYM2, ARMCX2, CRELD2, TMEM176B, PAX8, NUSAP1, SCO2, CCN1, ESD, PCGF2, CLIC5,
HMG20B, CD27, IL27RA, B9D1, RNH1, PDSS1, HRAS, EIF1AY, MAGEA3, NINL, SLC25A11, AGTR1, JAG1, LEF1, ZCCHC2, RGS10, MFSD12, PLP2, MAN2B1, ATP2A2, ALDH1A2, TCTN1, KIF5B, MAD1L1, AP1S2,
EGR3, PDLIM2, MRPL23, ACAP1, SLC39A6, CHGA, KDM5D, THOP1, LMCD1, MRPS16, PIGP, MAF, NES, RAB38, UGCG, GTPBP8, CCDC68, PRPS2, THBD, ATP5MC2, SGPL1, SLC1A1, PSMD3, LTB, FKBP10,
UBQLN2, DFFB, BRD1, PLA2G7, BMPR1A, MRPL57, TNFAIP6, NT5E, SNAI2, ZBED2, PEG3, ANK2, HBEGF, ARL3, OSTM1, TCEAL9, PCNA, COCH, NFATC3, PCDH9, NECTIN3, PHLDA2, HMGB2, FKBP1B, COL6A2,
RNF144A, METRN, CCL2, ENO3, IGFBP4, PGAP2, KRT16, HOXC10, SCAF4, SERPINF1, MAZ, TIMM9, DHX29, TSPAN4, CPM, CXCL13, BCOR, LTF, KDSR, CXCL9, SORBS3, LIF, ACSL1, USP13, NFKBIB,
SMAD7, SLC7A8, MAL, IFI35, IL1RN, HSPA2, PYCARD, IL1B, PEG10, SETBP1, CKM, SMS, PDLIM5, CCN2, CERK, BMP2, TBC1D9, GNA11, HOXC6, RPL26L1, PRKCQ, CXCL14, GZMA, SGCE, CDK12,
ACTA1, CALB1, CYB561, PKN1, YME1L1, CD151, STAM, PTBP2, FZD1, RRM1, TUBB2A, PSPC1, SGCB, IL1R2, PLXNB2, PPP1R9A, RBP1, BMI1, NELL2, MICAL1, TNS3, ADAMDEC1, ROBO1, RETREG1, SDC2,
IL24, SLC19A2, CXCL1, ZNF432, MSRB2, COX7A1, EXOSC4, CYP26B1, CLTB, MAFB, TNIP1, SCAND1, NEFM, MMP9, DPT, COL11A2, CXCL5, HSD11B2, ANKRD10, CDHR2

Down-regulated or lower (244):
BID CNOT4 P2RX1 SIAH2 LOX KRT18 HSPA8 UCHL1 MAP3K5 ACAT2 MET STRAP GOLPH3L PERP PLPP2 OLA1 FEZ1 NNMT SLC15A2 FXYD5 MELK CEACAM5 FAM13A PSCA DNAJA3
GCC2 ELL2 FERMT2 REEP1 CPS1 VCL TRIM44 NAMPT LOXL2 STK38L FTH1 ARPP21 KLHDC2 EPCAM SFRP4 SLC38A2 SMC1A HILPDA AGT NRGN CLU CHI3L1 STEAP3 MAN2A1 DAB2
PRUNE2 PCP4 MLLT11 SLC38A1 AMIGO2 GLB1 ITGA6 EMX2 STUB1 RNF4 SEMA5A CYP2J2 ALOX5AP CLIC4 ACTB PXDN ELF3 LTBP2 ZSCAN31 MALL RBMS1 SYBU IQCB1 SERPINE2 TNFSF4
TBL1X ALCAM GJA1 GALNT3 DPYSL3 SORL1 TAC1 CSRP1 SELENBP1 KLF5 TOMM34 EZR ZFPM2 HP PRKAR2B MPO MYD88 PLXND1 PEA15 C3 MS4A6A LDHB CD200 KRT7 ST6GAL1
MNDA PUDP ADD3 TTC39A PRKAG2 ERP29 FBP1 DTX4 FBN2 SORBS2 RAB15 DKK1 SCGB1D2 CASP8 FBLN2 ACKR3 ZFAND5 NCK1 NR2F6 COL1A1 SLC25A5 PSG5 CFH JMJD6 CALU
ALDH1L1 CMTM6 OXTR COL5A2 YPEL5 TSC22D1 PARP2 AMACR CA2 HEATR1 PODXL ATP5PD IDH1 VTCN1 CX3CR1 TFPI RAP2B CLC LDOC1 AHNAK2 MLLT3 TRAPPC6A SGK1 STXBP2 LSM5
TES ETNPPL COG5 RPS6KA2 TSPAN5 TRMT2B LSM3 DNAJA1 MSLN UGT2B17 SULF1 NOS3 TFPI2 FN1 AP3S1 LMO3 HSP90AA1 ACTG2 SLC39A8 MAGEB2 GPRC5A PTGIS CKB AGR2 MDFIC
HMGCS2 TFAP2C TSPAN13 ANXA1 UGT2B15 SET RGS4 PRDX1 FNBP1L RAB25 ZNF586 VAMP3 HMGN3 GINS4 TPD52L1 DHRS3 PSAP CEACAM6 SLC7A11 ABCB6 VCAN AUTS2 GPX2 PLAAT3 MYO1B
NLRP2 RANBP9 WDTC1 MRPL18 ACP2 EPB41L2 PROS1 UGT2B28 MT3 STC2 DFFA COG2 POLG2 AKR1C3 MKNK2 AZGP1 IFNGR1 FBXO34 MYOF SCGB2A2 LGMN BCAT1 EPHB6 EIF5 PIP
DUSP22 S100P EIF5A PGD TARP MAP7 MT1M PRKX ATP9A DLD WASHC5 MUC16 NQO1 TP53 PDE10A THBS4 ERP44 GNLY MN1

Gene list: Celiprolol
